Set: ERBB2
Species: Homo sapiens
Database: Harmonizome dataset LINCS L1000 CMAP CRISPR Knockout Consensus Signatures
Description: erb-b2 receptor tyrosine kinase 2. This gene encodes a member of the epidermal growth factor (EGF) receptor family of receptor tyrosine kinases. This protein has no ligand binding domain of its own and therefore cannot bind growth factors. However, it does bind tightly to other ligand-bound EGF receptor family members to form a heterodimer, stabilizing ligand binding and enhancing kinase-mediated activation of downstream signalling pathways, such as those involving mitogen-activated protein kinase and phosphatidylinositol-3 kinase. Allelic variations at amino acid positions 654 and 655 of isoform a (positions 624 and 625 of isoform b) have been reported, with the most common allele, Ile654/Ile655, shown here. Amplification and/or overexpression of this gene has been reported in numerous cancers, including breast and ovarian tumors. Alternative splicing results in several additional transcript variants, some encoding different isoforms and others that have not been fully characterized. [provided by RefSeq, Jul 2008] (NCBI Entrez Gene Database, 2064)
Link: https://ncbi.nlm.nih.gov/gene/2064
Set type: gene perturbation
Association: gene-gene associations by differential expression of gene A following perturbation of gene B
Measurement: gene expression by L1000 assay

Increased expression (250):
TENT5A, RTN2, NRCAM, TFPI2, CX3CR1, MAP7, AGT, XIC, ID4, NIBAN1, MAFB, DLK1, AQP3, FHL1, SGCB, TMSB15A, DNM1L, MNDA, CRYAB, PTN, SLC25A13, AZGP1, GNG11, IFIT1, CHKB,
S100A10, MAF, HSPB8, TGFBI, GABRE, CPE, COL4A5, IFI44L, FLRT3, IFI6, ISG15, BCAT1, PEA15, AKR1C3, ASS1, TM4SF1, CKM, PTGER4, ACTA1, SLCO3A1, H2BC12, TNNT1, ST18, TLE4, SCG5,
CDH2, NCALD, RNF167, REEP1, LYPD1, ITM2A, PEG10, MN1, IER5, FOLR1, GOLT1B, TNFSF10, JAK1, ATF3, KDM3A, AHR, DIAPH1, HMOX1, REEP5, HSPA1A, CADM1, MAP4K4, TCTA, YPEL5, ARF3,
TNFRSF21, EGR2, EPHA4, SPATS2L, LY6E, CX3CL1, ABHD6, CAVIN1, DACH1, MX1, PRSS21, WASL, HTRA1, DKK3, ABCC3, PLEKHA5, NR0B1, YAP1, SIRPA, DAB2, HSPA6, SLN, ABHD4, CAV2, MB,
AKR1C2, TTN, TUBA4A, PAK6, EDIL3, PTHLH, CST3, DNAJC12, NR3C1, LGR4, PCSK6, DEPTOR, ANPEP, RAB32, MGAM, FRMD4B, RIN2, CA2, NKX2-2, PDLIM3, NSG1, AP1S1, LPAR6, LCN2, SOCS6,
LRP2, NLRP2, PDE4DIP, LDB3, CHAC1, SERPINB2, GRB7, OAS1, PMM2, MYH3, CD99, BAX, NECTIN3, PUF60, PON2, BIK, TNNC2, FN1, PGBD5, SCGB2A1, SNAI2, CALML5, SCGB1D2, SLC25A14, TGFBR2,
G6PD, ATP6V1E1, ACTN2, RTL8C, CLC, EFNB2, COX7B, SLC38A2, EFNA1, APOA1, BCAP31, CARD10, SMPX, KHDRBS3, CYBRD1, BBOX1, MYL1, SORT1, PDZK1IP1, ATP6AP1, INSM1, REPS2, TBX3, SORBS2, STXBP6,
AK4, AMACR, THBS4, COL4A6, KRT14, BMP2, LYPLA1, FAM110B, HMGCS1, AKR1C1, PPP1R3C, ADO, CGA, ATP6V1C1, SLC7A11, TYROBP, FST, CD69, SELE, ITFG1, CD52, KLHL41, BIN1, QPCT, IDS,
IFITM1, PLAU, IL6R, VCAM1, MCUR1, QPRT, ARG1, KLK11, ITGAV, CCND2, TRAM1, PON3, DPP4, ARSL, SMPDL3A, ALOX5AP, CHMP4A, CHI3L1, COL7A1, MSRB1, MYOZ2, MYOF, BAMBI, SLC27A3, SDCBP,
SLC47A1, TOX, DDA1, CD34, RYR1, CEBPG, SNX7, HOXD1, CCN5, MORC4, MYOM2, ITGB1BP1, DYSF, DLX2, ACE2, NDP, ORMDL2, LGALS8, LYST, IFI16, TAF9B, MLLT11, INHBA, ABCC4, GSN

Decreased expression (250):
USP7 RPS4Y1 ERBB2 POU2AF1 TIMM9 CEACAM5 LGALS13 ENO2 NUP85 TFF3 HOXB6 TLK2 BPIFA1 IMPDH2 CD38 CA12 MOXD1 EIF5A CCN2 SERPINB9 CCL19 TBC1D16 RARRES1 MELK INSR
LXN CHPT1 RHOH TAGLN PRKAR2B SCNN1A SEC14L1 GALNT10 MYH10 TFCP2L1 LTF VOPP1 KRT19 PLS1 EIF2S3 MAGEA3 MYBL1 TENT5C SEH1L ZFP36L2 PFKL EIF1AY MRPL58 CCDC47 NUCKS1
DDHD2 SYNGR2 PTCH1 CARMIL1 NARF GJA1 GOLPH3L PCGF2 ADORA2B HELLS NME1 ERLIN2 ARNT2 SLC39A8 SLC4A1 DCXR UAP1 COPS7A TXNIP MED22 HMGB2 ABCC5 ACSL5 SCGB1A1 CDH1
TNFRSF17 HOXC6 C3 PTPN2 CCL21 CYP2B6 SLC5A6 ATP6V0A4 IKZF1 FAM30A HLA-DOB RSAD1 CPOX CDH3 ZNF587 BLNK MZB1 MRPS27 PTGIS WEE1 TIMM22 MARCO ZNF586 LSM5 CAPN1
HNRNPA3 FLOT2 RREB1 FASN SUB1 MED13 P2RX5 ZNF331 MCOLN1 VWA8 TMEM63A RPL36 PODXL GPRASP1 MTMR4 C7 SELENOP TCTN2 UPK1B FECH CDC20 POLR3G SFXN1 P4HB FAM3C
WDR43 EAF2 PASK CEPT1 ADH1B GSE1 TRA2A KIF5C CXCL13 MSL2 GLTP RGS4 MCF2L ZMYND8 TOMM20 NME3 MDM2 SLC7A1 GNE BLVRB UBE2J1 TFDP1 ARHGEF10 FOXK2 GGA3
FUBP1 MT2A AMZ2 CANT1 GTPBP3 ESR1 RPL36AL SFTPB TBCD PRSS12 BUB3 PRPSAP1 WIPF2 PBX1 CTNNB1 PLS3 TRIP13 RPIA UMOD KRR1 SLC35E3 SLAMF1 TTC19 CR2 HOXB7
ZBTB38 SEC62 ADAMDEC1 CXCL9 TMT1A TPD52 EXOC7 SPRED2 CYP26A1 HNRNPL FGFR2 PLEKHF2 SFTPC CHSY1 HLA-DPA1 PRKCSH LYRM4 TM9SF3 MIS18A SIRT3 SIAH2 HMGA1 IL7R MZT2A NOAZFP
PEBP1 PIP5K1B MYB RRAS2 PFN2 RPL14 RBM26 PRKCA PIM2 MDN1 EIF4B FANCG CREG1 GREM1 SLC25A37 CHST2 TK1 CYBC1 PITX1 PTP4A2 TMC6 CMAHP ALDH1A3 KLF1 EIF2D
DPH5 ATP5PD GFPT2 FOXO3 PCDH9 WBP2 JADE1 FAIM FAM162A NAT1 NAP1L3 UBE2O HSPA13 ZNF217 GABRP MRPS7 CPNE3 ICAM2 POLR1E CASP2 GIMAP5 LRRC23 VEZF1 CALCA EIF5B
